Organism: Homo sapiens
Source: Harmonizome dataset NIBR DRUG-seq U2OS MoA Box Gene Expression Profiles
Set type: drug perturbation
Association: gene-drug perturbation associations by differential expression of gene following drug perturbation
Measurement: gene expression by RNA-seq

Increased expression (10):
PQBP1, RPS21, RPS29, TMSB10, DAD1, CST3, NNMT, XAGE1A, UQCR10, RPL34

Decreased expression (2):
- RPTOR (regulatory associated protein of MTOR complex 1)
- WDR91 (WD repeat domain 91)

Gene list: AB-79-ZD24_0.01uM
Dose=0.01uM, Dopamine D4 receptor antagonist-1, DRD4 antagonist targeting DRD4 (Novartis, 2099556)
Link: https://pubchem.ncbi.nlm.nih.gov/compound/2099556
